# Combinatorial Cloud Uncovers Synergy GSE94783 3

Organism: Homo sapiens
Source: Enrichr library RNAseq Automatic GEO Signatures Human
Set type: genes differentially expressed between conditions of a GEO RNA-seq study

Up-regulated or higher (250):
ABCC4, ABCG1, ABHD2, AC007192.4, AC241377.1, ACACA, ADRA2A, AHNAK2, AKAP13, AKAP5, AKNA, AL034550.1, ALDH1A3, ANGPT2, ANKH, ANKRD50, APLN, ARL4C, ARSG, ATP8B2, BBS1, BCAR3, BCORL1, BHLHE40, BICRAL,
BMF, BMP2K, C1orf116, C6orf132, C8orf44-SGK3, CA12, CAMK2D, CAMKK1, CCDC110, CDCA7L, CENPN, CEP290, CGNL1, CH507-9B2.1, CHRNA2, CLCN5, CNNM1, COL12A1, COX6A1P2, CPEB2, CYP1A1, CYP1A2, CYRIA, DEFB132, DENND10P1,
DEPP1, DGKH, DIO3, DIP2A, DUSP4, ECE1, EEF1A1P19, EEIG2, EGFR, ELFN2, ELK4, ENC1, ENDOD1, ERO1B, ETS2, FAM174B, FAM234B, FAM78A, FANCE, FBXL5, FHDC1, FN1, FOXO1, FZD7, GCNT1,
GDF15, GHR, GOLIM4, GPCPD1, GPR158, GPR161, GREB1, GUCY1A1, HECA, HIVEP1, HK2, HMOX1, HSD11B2, HSPA6, IFIT5, IGF1R, IGSF3, IKZF2, IKZF3, IL1R1, IL6R, IQGAP2, IRS1, IRS2, ITGA2,
ITGA6, JADE2, JCAD, JPH1, KBTBD11, KCNMA1, KDM7A, KIAA0040, KIAA1217, KITLG, KLF13, KLF15, KLF6, KLF7, KLHL24, KLK2, KLK3, KLK4, KSR2, L3MBTL3, LGALS8, LIFR, LLNLF-173C4.2, LONRF1, LONRF3,
LRIG1, LYST, MAP3K12, MBOAT2, MEGF9, MGAT4A, MITF, MT-ND4L, MT2A, MTMR4, MYLIP, NAB2, NAV1, NCR3LG1, NDRG1, NKD1, NKX3-1, NKX6-1, NLRC5, NOS3, NPIPB3, NR1D1, NR3C2, NRARP, NXPE3,
OSBPL1A, OSGIN1, OTULINL, PALM2AKAP2, PDZRN3, PIK3AP1, PKP2, PLEKHG4, PLK2, PMEPA1, PPARGC1B, PPP1R14BP3, PRKAA2, PRR36, PSD3, PTGFR, PTPRE, PTPRJ, PVRIG2P, R3HDM2, RAB29, RAB3B, RAP1GAP, RASSF3, RASSF8,
RELL1, RHOBTB3, RIN2, RNF144A, RNF150, RNF157, RORC, RP11-298I3.5, RP11-514P8.6, RP11-577H5.5, RP11-96O20.4, RTN4RL2, SAMD12, SEC14L2, SEMA3C, SLC16A14, SLC16A6, SLC16A9, SLC17A5, SLC19A2, SLC1A1, SLC22A23, SLC2A1, SLC2A12, SLC30A4,
SLC36A1, SLC40A1, SLC7A2, SLC7A8, SLC9A2, SMG1P1, SNX30, SORBS2, SP4, SRGAP1, SRGAP3, ST6GALNAC1, STON1, SYNE3, SYNGAP1, TBC1D3I, TGFBR3, THBS1, THRB, TMEM131L, TMOD2, TMPRSS2, TMTC2, TNFAIP2, TNFSF15,
TNFSF4, TPPP, TRIM16L, TRPM8, TSC22D1, TSPY8, TTC39B, UAP1L1, USP40, VPS13C, WNT5A, WWTR1, ZBTB10, ZBTB18, ZBTB20, ZMAT3, ZMIZ1, ZNF322P1, ZNF385B, ZNF441, ZNF496, ZNF559-ZNF177, ZNF704, ZNF844, ZSWIM4

Down-regulated or lower (250):
ABCF3, AC007318.5, AC009245.3, ACAT2, ACSL1, ADRM1, AHSA1, AKIRIN1, AL513412.1, ALG2, AMIGO3, ANP32A, ARF4, ARPC4, ARRDC4, ASNS, ATF3, ATP6V1D, BIRC5, BMS1P7, BUD31, BZW1, C19orf25, CAB39, CACYBP,
CAPN10, CAT, CCNB2, CCT6A, CDC6, CDK1, CENPA, CFAP20, CH507-9B2.4, CHAC1, CHKB-CPT1B, CHORDC1, CHTF8, CKS2, COPB2, COPS4, CPT1A, CRK, CRLS1, CTD-3074O7.11, CUL3, CYP51A1, DAPK3, DDIT4, DDX11L9,
DDX24, DDX27, DERL2, DESI1, DGCR8, DHCR7, DNAJA1, DNAJB1, DNAJB6, DNAJB9, DNAJC25-GNG10, DRG1, DYNLL1, EAPP, EIF1AD, EIF2S2, ELOA, F11R, FASTKD5, FDFT1, FRMPD1, FUBP1, GARS1, GATC, GOLPH3,
GOT1, GP1BB, GRB2, GRPEL2, GSPT2, GTF2B, GTF2E2, GTF2H2, GTF2IP4, GTSE1, GUSBP1, H2AX, H2BC21, H4C14, HAPSTR1, HMGCR, HMGCS1, HMGCS2, HNRNPD, HNRNPM, HSP90AA1, HSPA1B, HSPA4, HSPA5, HSPA8,
HSPA8P1, HSPA8P8, HSPH1, ID1, ID3, IDI1, IMMP1L, INSIG1, JPT1, KRT18, LDLR, LLPH, LOC102724594, LRRC31, LUC7L, MAGEA2, MAGEA3, MCAT, MCU, MED26, MINPP1, MOB4, MORF4L2, MPV17L2, MRPL14,
MRPL33, MRPL55, MRPS12, MSMO1, MVD, MVK, MYNN, NDUFV2, NIFK, NOP58, NPIPB5, NSDHL, NTMT1, NUDT4, OSR2, PAIP2, PDCD4, PEX13, PHKG2, PIK3R3, PITX1, POMP, PPP2CA, PPP2R2A, PPP4R2,
PSAT1, PSMC2, PSMD12, PSMD3, PSPC1, PTGES3, PTRH2, RAB18, RAB1A, RAB43, RBM12, RBM14, RBM3, RBM4, RCE1, REXO2, RHBDD2, RHOB, RIOK2, RNF4, RP11-1415C14.3, RP11-149F8.3, RP11-162P23.2, RP11-195E2.1, RP11-34P13.15,
RP11-548K23.11, RP11-73M18.2, RPF2, RPL41P2, RRM2, RRN3, SARNP, SBDS, SC5D, SCAND1, SELENBP1, SELENOO, SESN1, SESN2, SFPQ, SLC25A20, SLX1B, SMIM10L1, SMN2, SNRPB, SQLE, SREBF2, SRP19, SRP68, SRSF2,
SRSF3, SRSF7, SSB, STARD4, STARD7, STIP1, STRAP, SUB1, TAF11, TAF13, TAOK2, TARDBP, TARS1, TARS3, TAX1BP3, TCP1, TFG, TGIF2-RAB5IF, TGM1, TMEM11, TMEM135, TMEM41B, TRA2A, TRA2B, TRAPPC6B,
TRIM11, TRMT10C, TRMU, TSPYL1, TSPYL2, TUBA1C, TXNDC9, TXNIP, UBE2D3, UBE2H, UBE2L3, UBE2N, UBE2SP2, UBQLN1, UPK3BL1, VDAC3, XXBAC-BPG32J3.22, YME1L1, YWHAG, ZNF177, ZNF207, ZNF326, ZNF410, ZNG1F, ZRANB2

Study: GSE94783
